Torasemide
Homo sapiens, Enrichr library LINCS L1000 Chem Pert Consensus Sigs

Set type: genes differentially expressed after treatment with a drug or compound
Resource: https://maayanlab.cloud/sigcom-lincs/#/Download

Up-regulated or higher (241):
ABCA8 ABCE1 ACACB ADAM23 ADAMTS1 ADGRF5 ADGRG6 AEBP1 AHR AKAP12 ALPK1 AOC1 ARMCX1 ASPA ATG3 ATP5PB ATP8B1 AURKB BBX BGN BICC1 BNC2 C2CD5 C7 CA12
CAD CALCA CALCB CASD1 CASP2 CCDC86 CD200 CD320 CD93 CDC20 CDC45 CDH19 CEACAM5 CHORDC1 CHP2 CIAPIN1 CIDEA CILP CLIP2 CLPX COL10A1 COL3A1 COL6A1 COMP CPB1
CREB1 CTPS1 CXCL14 CYP27B1 DCT DDX11 DDX39A DEGS1 DHFR DIP2A DLC1 DLD DMXL2 DTL E2F2 EEF1A2 EFNB2 EHD3 EIF1AY EIF5A ENG ENPEP ESR1 F2RL1 FABP5
FBXO11 FBXW12 FEN1 FMO1 FMO2 FN1 FSTL1 FUBP1 FUT1 GAL GALNT14 GAPDH GCG GNA15 GNG11 GOT2 GPX3 GTSE1 HAUS2 HAUS3 HELLS HJURP HNRNPA2B1 HNRNPH1 HNRNPL
HNRNPM HOXB7 HOXC10 HOXC6 HTRA1 ICAM2 IGSF3 INAVA ISYNA1 ITPRID2 KCTD12 KDM5D KPNA2 KRT20 L1CAM LAMA4 LAMB1 LAMP5 LDHA LGALS3BP LMNB1 LOXL2 LPAR6 LPL LRP8
LTN1 LUM LXN LYPLA1 MAGEA1 MAGEA12 MAGEA3 MAGEA4 MAGEA6 MAP7 MATN2 MCAM MCM10 MCM7 MPZ MUC2 MXRA5 MYH10 NANOG NAP1L2 NID2 NOP2 NOP56 NOTCH1 NOTCH2NLA
NPTX2 NUCLEOLIN NUP50 NUTF2 NVL PAXIP1 PCNA PEG10 PFAS PFKL PIEZO2 PLAT PLIN1 PLXNC1 PNMA2 PNMA8A PNN POLG2 POLR1B POLR3G PPM1B PPT2 PRAME PRKAR2B PROM1
PRR11 PTPN3 RAB36 RAD54L RBM26 RBM28 RCBTB2 RFTN1 RGS3 RGS5 RPS4Y1 RRM2 RRP12 SCG2 SCG5 SCGN SFPQ SGCE SH2B3 SLC23A2 SLC25A14 SLC26A2 SLC35F2 SLC3A1 SMC4
SNAPC4 SPINK2 SPP1 SPRY4 SRGN SRSF11 SSH1 ST6GALNAC2 STK10 STK32B STUB1 SUPV3L1 SUSD5 TAOK1 TBX2 TFAP2C TFPI2 THBS2 TIMP4 TMEM176B TNFRSF21 TNFSF4 TRRAP TSFM TTC39A
TYMS TYRP1 UCHL3 UGT2B17 URB2 VCAM1 VPS28 WASL WDR3 XRCC2 ZBTB20 ZNF160 ZNF329 ZNF512B ZNF611 ZNF721

Down-regulated or lower (244):
ABLIM1, ACAP1, ACTC1, ACYP2, ADAM10, ADAM28, ADAP1, AGT, AKR1C3, ALB, ALCAM, ALDH5A1, ALOX5, AMDHD2, ANXA1, ANXA2, APBB2, APLP2, APOA1, APOA2, APOB, APOBEC3G, APOC1, APOC2, APOC3,
APOL1, AQP3, AQP4, AQP9, ARAP2, ARHGEF3, ARL4A, ASNS, AVPI1, AZGP1, BCL2L1, BIK, BIN2, BIRC3, BLVRB, CA2, CAPG, CCL5, CD27, CD44, CD55, CDKN1A, CEMIP, CES1, CETN2,
CFB, CHI3L1, CHMP6, CHN1, CIAO3, CKB, CLDND1, CLIC2, CLU, CNN1, CPD, CSRP2, CST3, CSTA, CTSH, CXCL13, CYFIP1, CYP1B1, DAXX, DAZAP2, DCXR, DDAH2, DDIT4, DHRS3, DHRS7,
DKK1, DRC9, ECI2, EIF2AK1, ELL2, ELOVL5, EMP1, EMX2, EPCAM, ERBB4, ETNPPL, F3, FGF13, FKBP5, FMO5, FOLR1, FPR1, FYB1, GABRP, GADD45B, GALNT3, GDE1, GDF15, GFAP, GLUL,
GPER1, GPR37, GRAMD2B, GRB7, GRIA2, GRN, GSN, GZMA, GZMK, HACD1, HAMP, HBB, HLA-DOB, HNMT, HPGD, HSD11B1, HSD17B6, IDH2, IFI30, IGFBP2, IL17RA, IRS2, ISG20, ITK, KAT8,
KCNN4, KLHL2, KRT7, KYNU, LBH, LGALS3, LMO4, LOX, LRRN3, LTF, LYN, MAN2A1, MAOB, MDK, METRN, MNDA, MSMB, MSMO1, MT1E, MT1F, MT1G, MT1X, MXI1, MYBPC1, NCOA4,
NDFIP1, NEBL, NFIL3, NFKBIA, NHERF1, NINJ1, NME4, NPC2, NRGN, NUPR1, ORAI3, OSR2, P4HB, PBXIP1, PCP4, PENK, PGAP3, PIK3IP1, PLSCR3, PPL, PPP1R3C, PRF1, PRKCB, PRSS8, PTGES,
PUF60, PYROXD1, RALBP1, RAMP1, RASGRP1, RBP1, RGS2, RHOB, RIPOR2, RNF167, RPRD1A, RRAS, RUBCNL, SAA4, SAT1, SCD, SCGB1A1, SCRG1, SDC2, SEC14L2, SELENBP1, SELENOP, SELL, SERPINA1, SERPINA3,
SERPINB6, SH3YL1, SHC1, SIAH2, SLC15A2, SLC1A2, SLC1A3, SLC38A1, SLC6A14, SLPI, SNAP25, SORD, ST6GAL1, STAT4, STK38L, STOM, TACSTD2, TAOK3, TCF12, TENT5A, TFDP2, TGIF1, TGM2, TLE1, TMPRSS2,
TMSB15A, TMT1A, TNFAIP8, TNFRSF12A, TNFSF10, TNNT1, TPD52L1, TSC22D3, TUBB2A, TXNIP, UBE2B, VAMP8, VTN, WBP2, WFDC2, WIF1, YPEL5, ZBTB16, ZNF395
